Gene list: CPC003 HA1E 24H-vitexin-10.0
Species: Homo sapiens
Database: Enrichr library LINCS L1000 Chem Pert
Set type: genes differentially expressed after treatment with a drug or compound
Resource: https://clue.io/

Up-regulated or higher (82):
AAGAB, AKAP13, ANK1, AOX1, ARHGAP32, ARSD, ATN1, BCAR3, CASP1, CAST, CCDC30, CD4, CDH3, CEP76, CLCNKB, CLEC7A, CPD, CTNNAL1, CYP2E1, CYP2R1, DCSTAMP, DEFB1, DNMT1, EIF5A, EPRS1,
ETF1, FERMT2, H2BC8, IER3, IFNAR1, IFT122, IGHMBP2, IL12A, IL6ST, INO80B, ITGA2B, ITGB1BP1, ITPR1, IVD, KCND3, KCNJ13, KCNK7, KDM4A, KIAA0509, KRT4, LAMC3, LETM1, LHX1, MAP1LC3B, MDN1,
MLEC, NFIB, NOX4, NPAS2, OGT, OSBPL7, PAX4, PIP4K2A, PLCE1, PRKG1, PRPF18, SFRP1, SIGLEC8, SPICE1, TAF6, TAPBPL, TJAP1, UBR7, WASHC3, WSB1, YME1L1, YRDC, ZBTB24, ZNF10, ZNF783,
ZNF79, ZNHIT2, ZNHIT3, ZNHIT6, ZSWIM1, ZXDB, ZXDC

Down-regulated or lower (33):
- BABAM2 (BRISC and BRCA1 A complex member 2)
- ELK1 (ETS transcription factor ELK1)
- CEP135 (centrosomal protein 135)
- B3GALT1 (beta-1,3-galactosyltransferase 1)
- ATXN7L1 (ataxin 7 like 1)
- CCDC33 (coiled-coil domain containing 33)
- MAP2K3 (mitogen-activated protein kinase kinase 3)
- CCDC40 (coiled-coil domain 40 molecular ruler complex subunit)
- ATF4 (activating transcription factor 4)
- CD86 (CD86 molecule)
- HCG4B (HLA complex group 4B)
- NALF2 (NALCN channel auxiliary factor 2)
- BNC2 (basonuclin zinc finger protein 2)
- CENPS (centromere protein S)
- GP2 (glycoprotein 2)
- ARHGEF2 (Rho/Rac guanine nucleotide exchange factor 2)
- MYDGF (myeloid derived growth factor)
- RBM23 (RNA binding motif protein 23)
- PPIG (peptidylprolyl isomerase G)
- DRD1 (dopamine receptor D1)
- CHRNG (cholinergic receptor nicotinic gamma subunit)
- ATOX1 (antioxidant 1 copper chaperone)
- CENPM (centromere protein M)
- EBAG9 (estrogen receptor binding site associated antigen 9)
- SMG7-AS1 (SMG7 antisense RNA 1)
- NTRK2 (neurotrophic receptor tyrosine kinase 2)
- EIF2D (eukaryotic translation initiation factor 2D)
- CD8A (CD8 subunit alpha)
- KCNJ5 (potassium inwardly rectifying channel subfamily J member 5)
- ADSS2 (adenylosuccinate synthase 2)
- CD7 (CD7 molecule)
- F10 (coagulation factor X)
- SZRD1 (SUZ RNA binding domain containing 1)
